Organism: Homo sapiens
Source: Enrichr library LINCS L1000 Chem Pert
Set type: genes differentially expressed after treatment with a drug or compound
Resource: https://clue.io/

Up-regulated or higher (91):
- ACSL1 (acyl-CoA synthetase long chain family member 1)
- ACTC1 (actin alpha cardiac muscle 1)
- ACTN1 (actinin alpha 1)
- ALCAM (activated leukocyte cell adhesion molecule)
- ANGPT1 (angiopoietin 1)
- ARL4A (ARF like GTPase 4A)
- AURKA (aurora kinase A)
- AUTS2 (activator of transcription and developmental regulator AUTS2)
- AXL (AXL receptor tyrosine kinase)
- BAG2 (BAG cochaperone 2)
- BIK (BCL2 interacting killer)
- CAPN2 (calpain 2)
- CCL5 (C-C motif chemokine ligand 5)
- CCN1 (cellular communication network factor 1)
- CCN2 (cellular communication network factor 2)
- CD27 (CD27 molecule)
- CFD (complement factor D)
- CHERP (calcium homeostasis endoplasmic reticulum protein)
- CHI3L1 (chitinase 3 like 1)
- CHST15 (carbohydrate sulfotransferase 15)
- CLTB (clathrin light chain B)
- CRIM1 (cysteine rich transmembrane BMP regulator 1)
- CXCL8 (C-X-C motif chemokine ligand 8)
- CYTIP (cytohesin 1 interacting protein)
- DAXX (death domain associated protein)
- DIRAS3 (DIRAS family GTPase 3)
- EMP3 (epithelial membrane protein 3 (MAM blood group))
- FGF13 (fibroblast growth factor 13)
- FOSL1 (FOS like 1, AP-1 transcription factor subunit)
- GAS2L1 (growth arrest specific 2 like 1)
- GBP1 (guanylate binding protein 1)
- GLIPR1 (GLI pathogenesis related 1)
- GPM6A (glycoprotein M6A)
- GZMB (granzyme B)
- HMGCS1 (3-hydroxy-3-methylglutaryl-CoA synthase 1)
- HSD17B6 (hydroxysteroid 17-beta dehydrogenase 6)
- IFI30 (IFI30 lysosomal thiol reductase)
- IGFBP7 (insulin like growth factor binding protein 7)
- INHBB (inhibin subunit beta B)
- ITGA6 (integrin subunit alpha 6)
- ITGB5 (integrin subunit beta 5)
- JMJD6 (jumonji domain containing 6, arginine demethylase and lysine hydroxylase)
- KIF20A (kinesin family member 20A)
- KRT14 (keratin 14)
- LCN2 (lipocalin 2)
- LDLR (low density lipoprotein receptor)
- LIMCH1 (LIM and calponin homology domains 1)
- LPIN1 (lipin 1)
- LRRFIP1 (LRR binding FLII interacting protein 1)
- MAGEA6 (MAGE family member A6)
- MAP3K5 (mitogen-activated protein kinase kinase kinase 5)
- MRPS31 (mitochondrial ribosomal protein S31)
- MT1E (metallothionein 1E)
- MT1F (metallothionein 1F)
- MT1H (metallothionein 1H)
- MT1HL1 (metallothionein 1H like 1)
- MT1X (metallothionein 1X)
- NELL2 (neural EGFL like 2)
- NMU (neuromedin U)
- NT5E (5'-nucleotidase ecto)
- PALLD (palladin, cytoskeletal associated protein)
- PLCB4 (phospholipase C beta 4)
- PLK2 (polo like kinase 2)
- PODXL (podocalyxin like)
- PRF1 (perforin 1)
- PRR7 (proline rich 7, synaptic)
- RND3 (Rho family GTPase 3)
- RNF11 (ring finger protein 11)
- RRAS2 (RAS related 2)
- RUBCNL (rubicon like autophagy enhancer)
- S100A12 (S100 calcium binding protein A12)
- S100A2 (S100 calcium binding protein A2)
- SDC2 (syndecan 2)
- SERPING1 (serpin family G member 1)
- SFN (stratifin)
- SLC39A8 (solute carrier family 39 member 8)
- SLC7A11 (solute carrier family 7 member 11)
- SLCO1B3 (solute carrier organic anion transporter family member 1B3)
- SMAD3 (SMAD family member 3)
- SOX9 (SRY-box transcription factor 9)
- TARP (TCR gamma alternate reading frame protein)
- TBC1D4 (TBC1 domain family member 4)
- THBS1 (thrombospondin 1)
- TIMP1 (TIMP metallopeptidase inhibitor 1)
- TMEM45A (transmembrane protein 45A)
- TNFRSF12A (TNF receptor superfamily member 12A)
- TNFRSF1B (TNF receptor superfamily member 1B)
- TPM1 (tropomyosin 1)
- TUBA4A (tubulin alpha 4a)
- VCL (vinculin)
- WSB2 (WD repeat and SOCS box containing 2)

Down-regulated or lower (97):
ADIRF AGR2 AHR AKR1C3 AKR7A2 ANXA9 AOC1 APP BEX3 BEX4 CAPN3 CCNF CDK1 CGRRF1 CREB1 CTSK CYB5A DDX17 DDX3Y DEPP1 EAPP EIF1AX ENPP2 ESR1 FABP5
FIS1 FXYD3 GALNT6 GINS1 GLS GNPDA1 H2AX HADH HEBP1 HELLS HES1 HILPDA HLA-DQA1 HNRNPH2 HPGD HPRT1 IFI44L IFIT1 IFITM1 IGF1R IGFBP4 IGFBP5 IL6 LARP4B LGALS3
LXN MAGED1 MBP MDK MGP MMP14 MTHFD2 MUC5B NAMPT NEDD4L NET1 NLRP2 NQO1 NRIP1 OPN3 PACSIN3 PBX1 PCBP2 PCNA PDCD4 PEG10 PPIB PRKCI PSMD10 RAB33A
RAB38 RETREG1 RNASE4 RPS4Y1 SLC26A2 SOX4 STAG2 TCEAL9 TCF4 TFF3 TFPI2 TMED10 TOP2A TSPAN13 TSPAN6 TUG1 UBE2A UBE2C UCP2 UGCG WEE1 XBP1

Gene list: LJP009 MCF7 24H-JNK-IN-5A-3.33
